MEIOB
Homo sapiens, Harmonizome dataset CM4AI KOLF21J CRISPRi Gene Perturbation Atlas

meiosis specific with OB domains.  (NCBI Entrez Gene Database, 254528)

Set type: gene perturbation
Association: gene-gene perturbation associations by differential expression of gene A following perturbation of gene B
Measurement: gene expression by RNA-seq

Increased expression (238):
NDRG1, AMN, GMFG, GPR55, CA6, P2RY13, ACVRL1, SPATA32, GNG8, NPFFR1, CABP7, ANXA13, AMBP, GPR12, COL20A1, HTR1B, ALX4, SP6, H2BW1, IL2RB, RTL5, LHFPL7, BFSP2, MYO1G, B4GALNT1,
ABCE1, OR10A5, DDN, HORMAD1, LYST, HPCAL4, GPAT2, CD5, NYAP2, CSNK2A3, UMODL1, MAP3K7CL, BIRC7, ADGRE1, CCL1, GJB5, NOTUM, GUCY2F, PTGER1, CACNG1, RGPD4, TAS2R1, TSHZ1, S100A1, TRPV5,
PAX4, CEP295NL, XCL1, FABP4, MYO1A, BMP5, GYPB, PRDM12, TCAF2, B3GNT6, COXFA4L2, STX11, MYZAP, KLB, PROX2, SMPX, WDR64, TREX2, RDH8, ZNF441, DUSP9, ACER1, GPR35, WASL-DT, CCDC197,
CLXN, TBXT, PLAAT4, SULT1B1, MT3, AVPR1A, ST6GALNAC2, OR51M1, FAM228A, GATA6, HAPLN2, SCRT1, AMHR2, CD79A, CD48, CLIP4, TEX101, CLDN2, CLDN9, SLC45A2, MIA, SPDYC, OSTN, SLC22A8, GPR83,
ZAR1L, PABPC1L2A, C6, C9, C7orf57, CCR3, FOXD2, SPAG6, APLNR, BLID, CEACAM16, ADAM2, NIPAL4, MAMLD1, MAGEB17, BAHCC1, SHISA8, DNAJC22, MUC17, CMPK2, FGF17, DSC1, VAX2, PRM1, PCDHGB4,
ERICH4, ITGBL1, IL17REL, NOG, NACA2, COIL, TFAP2A, LRCOL1, LCNL1, VNN2, KLF2, LAIR2, MKRN3, ISL1, LYZ, PRSS33, IBSP, AMIGO3, TMEM184A, QRFP, CAPSL, FAIM2, ARHGAP40, ERAP2, ADAM18,
EPHB3, SMPD3, TMEM255A, CRHBP, IL37, MMP12, TEKT1, FCAR, FRMPD2, P2RX1, KLK12, SPNS3, SST, ITGB3, NT5DC4, PPP1R3G, GSTA1, CLCA2, LCN10, P2RX3, XKRX, NR4A3, ECEL1, RNF38, NUDT12,
RMI1, RNF146, ZNF213, GEMIN8, SLC39A12, HSD17B12, ANKRD13D, CXCL5, CD59, MRPL39, ENG, YEATS2, EPHB4, NEK10, KCNJ2, SCAND3, UNC119B, C1orf146, PUSL1, DMD, LIPA, GK5, TTC17, FCRLB, PHPT1,
FXN, PRR29, DDX10, AGT, GNL3L, OSBP, LIG4, AQP5, EIF2S3, ZNF428, GTF2IRD1, SERPINB1, RALY, NT5C3B, TRMT10A, FKBP14, POLH, NDOR1, NABP1, BGN, BAAT, GLRA3, PPARGC1A, FOXRED1, TAS2R20,
ABHD18, CDHR1, HJV, CDK11A, ZBTB4, GFRA1, HACL2, FZD5, CCDC74A, CKAP4, GABRR3, BAZ1B, TMEM231

Decreased expression (123):
- BTC (betacellulin)
- HCK (HCK proto-oncogene, Src family tyrosine kinase)
- SGK2 (serum/glucocorticoid regulated kinase 2)
- NOS2 (nitric oxide synthase 2)
- LRRC43 (leucine rich repeat containing 43)
- ARR3 (arrestin 3)
- MS4A4E (membrane spanning 4-domains A4E)
- AWAT1 (acyl-CoA wax alcohol acyltransferase 1)
- GAD1 (glutamate decarboxylase 1)
- KALRN (kalirin RhoGEF kinase)
- CCDC27 (coiled-coil domain containing 27)
- PCDHGB2 (protocadherin gamma subfamily B, 2)
- C1QTNF1 (C1q and TNF related 1)
- TBPL2 (TATA-box binding protein like 2)
- TBC1D3L (TBC1 domain family member 3L)
- SLC46A3 (solute carrier family 46 member 3)
- NUTM2F (NUT family member 2F)
- COL6A3 (collagen type VI alpha 3 chain)
- ECM2 (extracellular matrix protein 2)
- ADGRG1 (adhesion G protein-coupled receptor G1)
- PRSS55 (serine protease 55)
- TP73 (tumor protein p73)
- PRRT4 (proline rich transmembrane protein 4)
- EMP3 (epithelial membrane protein 3 (MAM blood group))
- COL17A1 (collagen type XVII alpha 1 chain)
- LGMN (legumain)
- H2BC1 (H2B clustered histone 1)
- KCNA2 (potassium voltage-gated channel subfamily A member 2)
- BCL7A (BAF chromatin remodeling complex subunit BCL7A)
- SYT5 (synaptotagmin 5)
- AJM1 (apical junction component 1 homolog)
- CFH (complement factor H)
- NLRP14 (NLR family pyrin domain containing 14)
- NECTIN4 (nectin cell adhesion molecule 4)
- SCAF4 (SR-related CTD associated factor 4)
- BIRC3 (baculoviral IAP repeat containing 3)
- PRR4 (proline rich 4)
- CLEC6A (C-type lectin domain containing 6A)
- PHOX2A (paired like homeobox 2A)
- HLA-DOB (major histocompatibility complex, class II, DO beta)
- CEL (carboxyl ester lipase)
- ACSBG2 (acyl-CoA synthetase bubblegum family member 2)
- ACSS2 (acyl-CoA synthetase short chain family member 2)
- ARPP19 (cAMP regulated phosphoprotein 19)
- POLN (DNA polymerase nu)
- BCL3 (BCL3 transcription coactivator)
- GID8 (GID complex subunit 8 homolog)
- GREM2 (gremlin 2, DAN family BMP antagonist)
- SEC11A (SEC11 homolog A, signal peptidase complex subunit)
- TRIM71 (tripartite motif containing 71)
- ATL1 (atlastin GTPase 1)
- WDR49 (WD repeat domain 49)
- CTBP1 (C-terminal binding protein 1)
- CENPQ (centromere protein Q)
- BRAP (BRCA1 associated protein)
- SGMS2 (sphingomyelin synthase 2)
- ZSWIM1 (zinc finger SWIM-type containing 1)
- PRSS35 (serine protease 35)
- JSRP1 (junctional sarcoplasmic reticulum protein 1)
- HHIPL1 (HHIP like 1)
- RELN (reelin)
- BBX (BBX high mobility group box domain containing)
- USP8 (ubiquitin specific peptidase 8)
- PACRG (parkin coregulated)
- LIPH (lipase H)
- KLK1 (kallikrein 1)
- GLCCI1 (glucocorticoid induced 1)
- SUGT1 (SGT1 assembly cochaperone of MIS12 kinetochore complex)
- RBM12B (RNA binding motif protein 12B)
- CTNNB1 (catenin beta 1)
- ACTA1 (actin alpha 1, skeletal muscle)
- CARD11 (caspase recruitment domain family member 11)
- PSMC6 (proteasome 26S subunit, ATPase 6)
- SYF2 (SYF2 pre-mRNA splicing factor)
- NUDT1 (nudix hydrolase 1)
- MAN2B2 (mannosidase alpha class 2B member 2)
- H2BC5 (H2B clustered histone 5)
- WHR1 (winged helix repair factor 1)
- MMRN2 (multimerin 2)
- ITIH4 (inter-alpha-trypsin inhibitor heavy chain 4)
- CIMAP2 (ciliary microtubule associated protein 2)
- HSD3B7 (hydroxy-delta-5-steroid dehydrogenase, 3 beta- and steroid delta-isomerase 7)
- TTC21A (tetratricopeptide repeat domain 21A)
- RAB34 (RAB34, member RAS oncogene family)
- BTBD6 (BTB domain containing 6)
- CLDN10 (claudin 10)
- SULT2B1 (sulfotransferase family 2B member 1)
- LOC122539214 (Zinc finger protein LOC122539214)
- MAPT (microtubule associated protein tau)
- GEN1 (GEN1 structure-specific endonuclease)
- SNX24 (sorting nexin 24)
- BBS9 (Bardet-Biedl syndrome 9)
- PSMC3IP (PSMC3 interacting protein)
- KRABD2 (KRAB domain containing 2)
- SYNGR1 (synaptogyrin 1)
- RNF207 (ring finger protein 207)
- NPIPA6 (nuclear pore complex interacting protein family, member A6)
- PRCD (photoreceptor disc component)
- THPO (thrombopoietin)
- PYDC1 (pyrin domain containing 1)
- ADIRF (adipogenesis regulatory factor)
- ATAD3A (ATPase family AAA domain containing 3A)
- PTPN11 (protein tyrosine phosphatase non-receptor type 11)
- UQCRFS1 (ubiquinol-cytochrome c reductase, Rieske iron-sulfur polypeptide 1)
- TCERG1 (transcription elongation regulator 1)
- TIGD5 (tigger transposable element derived 5)
- GPC1 (glypican 1)
- TXNDC15 (thioredoxin domain containing 15)
- TSPAN10 (tetraspanin 10)
- SPDYE1 (speedy/RINGO cell cycle regulator family member E1)
- DNAJC21 (DnaJ heat shock protein family (Hsp40) member C21)
- RRS1 (regulator of ribosome synthesis 1)
- SLC35F5 (solute carrier family 35 member F5)
- RAB5B (RAB5B, member RAS oncogene family)
- KDM5C (lysine demethylase 5C)
- TSPO (translocator protein)
- LOC112694756 (uncharaterized LOC112694756)
- SPAG1 (sperm associated antigen 1)
- EPM2A (EPM2A glucan phosphatase, laforin)
- CEP70 (centrosomal protein 70)
- PLEKHG4B (pleckstrin homology and RhoGEF domain containing G4B)
- CCDC57 (coiled-coil domain containing 57)
- RITA1 (RBPJ interacting and tubulin associated 1)
